Organism: Homo sapiens
Source: Enrichr library L1000 Kinase and GPCR Perturbations
Set type: genes differentially expressed after knockdown, knockout, mutation or overexpression of the named gene
Resource: https://clue.io/

Up-regulated or higher (300):
ABCB11, ABCB7, ACOXL, ADAM7, ADCY8, ADGB, ADGRV1, ADRA1A, ALDOAP2, AMELX, AMOT, ANKMY1, ANKRD36BP2, ANXA2P1, AP4M1, APOBEC1, APP, ART1, ASCL2, ASMTL-AS1, ATP1B4, AZGP1P1, BBS9, BET1L, BMP6,
BPNT1, BTBD7, BTF3P11, BTK, BTN2A3P, CACNG5, CCDC134, CCDC33, CCDC40, CCNL1, CCR8, CCT8, CDC14B, CDK3, CDKL3, CDKL5, CDY1, CFAP43, CFAP44, CFAP46, CHEK2, CILK1, CNGA3, CNTN5, CNTNAP3B,
CPLANE1, CRACDL, CRISP1, CRYBA1, CYP3A43, DCAF13, DGKQ, DHODH, DHX29, DHX58, DLGAP1, DNAAF8, DNAI2, DOK3, DRC3, DTNA, EIF3A, EIF3F, ELSPBP1, EMG1, EPHA5, ERCC8, ERMAP, EXOC7, F2RL3,
FAM120C, FAM186A, FANCF, FBXO4, FBXW10B, FCGR1A, FERRY3, FGF8, FKRP, FLJ13224, FLJ21369, FZD7, GALK2, GCNT2, GDF15, GEMIN8, GNAT3, GPR176, GPR39, GPX5, GRIK1, GRM6, GSPT1, H1-5, H2BC15,
H2BC3, H3C1, H4C1, H4C13, HCRTR1, HEMK1, HEXA-AS1, HFE, HLCS, HNF1A, HNRNPA3P1, HOXA6, HOXB8, HOXD12, HR44, HUWE1, ID2B, IFNA2, IFT54, IL17A, IL26, IL33R, IL5RA, IQCH, ITGB1,
KCNE1, KCNJ14, KCNK13, KHDRBS1, KIAA0087, KIF24, KLF8, KRTAP1-3, KRTAP4-7, KRTAP9-9, LBX1, LGALS13, LHCGR, LINC00115, LOC100127886, LOC100287483, LOC100287590, LOC1720, LOC57399, LRRC23, LRRC37A4P, LRRN2, LTBR, MAGEB4, MAGIX,
MAP2K5, MAP2K6, MCM3AP, MEAK7, MIA2, MOS, MRTO4, MSH3, MSH6, MTMR7, MTMR8, MTOR, MTRF1L, MUSK, MYLK3, MYO10, MYO19, MYO7B, N4BP2L2-IT2, NAG18, NCLN, NLGN1, NOL10, NOP14-AS1, NOX3,
NPM1, NPY2R, NPY6RP, NRAP, NUP205, OCM2, OPRM1, OR11A1, OR2B6, OR2J2, OSBP2, OSBPL11, OTUD7B, PBOV1, PCDH11X, PCDHGA11, PHAF1, PHF3, PIERCE1, PIK3C2G, PIK3R4, PITX2, PKNOX1, PLA2G2F, PLP1,
PPARA, PPIAL4A, PPIL2, PPP1R3A, PPP4R4, PRDM16, PRDM9, PRKAG2, PRO2964, PSG11, PURG, PYCR3, PYGO1, QSER1, RAB3B, RAB40A, RAB9BP1, RAD51B, RAD52, RAN, RARS1, RARS2, RBBP9, REV1, RFPL1,
RGCC, RGR, RIC8A, RIF1, RPL23, RPL7, RPS2P45, S100G, SARDH, SCIN, SIRT3, SLC24A1, SLC25A22, SLC25A42, SLC52A1, SMAD5-AS1, SMAD9, SMG7-AS1, SMIM2, SNX29P2, SOX14, SPACA1, SPACA9, SPATA31C2, SPATA31F2P,
SQSTM1, SRBD1, SRC, SREK1, ST8SIA2, TAAR3P, TAF7L, TAS2R13, TAS2R4, TAS2R7, TBL1Y, TCTA, TDRD3, TECTA, TEF, TEX13B, TIMM8A, TMEM156, TMEM187, TMLHE, TMSB10, TP53AIP1, TRIM15, TRIP11, TRPC5,
TRPM3, TTC21B, TTLL5, TTTY2, UNKL, URB1, VDAC1, VENTXP1, VHL, VN1R1, VPS13B, VPS13D, WNT16, XYLB, ZBTB3, ZC2HC1C, ZFP2, ZFPL1, ZHX3, ZMYM4, ZNF205-AS1, ZNF234, ZNF355P, ZNF614, ZPR1P1

Down-regulated or lower (300):
GNAI3, CNPY4, TYMS, TLN2, PARP3, LFNG, KLHL35, AKAP8L, KCNA4, CRHR2, CHRM2, MIER2, DAGLA, SLC22A13, FKBP6, EDEM3, ATP11B, HTR1A, DSTNP2, RAI1, SLC49A3, FBXO24, ACRV1, GP6, NFX1,
BORCS6, SUGP1, POP4, VPS53, RPL9, BCORL1, RGS6, JAK3, SYNGR4, TUSC2, GGTLC2, RPL41, RPLP1, ADAM30, SYT12, TRAF6, H3-4, GNAT1, SOD3, BRWD1, TRIM48, EVX1, KIR2DL2, PLEKHG3, NCDN,
DKFZP434A062, TCP11, ROM1, RPS10, SLC6A5, ZNF76, MGAT3, TNIP2, DHX38, CRTC1, ATP6AP2, CHRNE, SSX3, TNK1, CELSR3, MVB12B, PMPCB, DRD2, RPS15, PRPS1L1, CRYGA, SLC9A5, DLD, MC5R, GJD2,
ELAC2, OR1E1, ITIH4, LINC01711, BPY2, KCNB2, RGSL1, NEUROG3, NENF, ZFR2, CDKL2, DDX28, CACNA1E, PSD, RRP9, FAM162A, RFPL3, EEF1G, CHRNA10, PRDM11, COPS7B, NDUFA9, CAMKV, LYZL6, THOC7,
ACTL7B, AAK1, LOC730227, STK4, OR7A17, VIM, NYX, NDUFS1, PPP2R5A, TRIM62, SHCBP1L, GRM4, FRMD1, XRCC6, TSKS, ADPRH, PRPH2, GML, GDAP2, RPS24, CIDEA, CEP164, ARK2N, FASLG, ZER1,
PRKCG, CACNA1I, NEUROD2, GPATCH4, MPPED1, RTN2, GIPR, FSCN3, RTF2, RPL30, RBMXL2, PNPLA2, TRPV5, NOS1, INE1, SIGLEC5, MAP3K13, ROBO4, RPS3, CCDC9, RUSC2, SPIDR, KIF21B, LOC100507284, DEGS1,
PRKACG, RGS3, GLI1, PVT1, SNRPB2, KCNA2, WWP2, TRAF2, SBF1, RPL3, VPS16, TFAP4, MRPL41, LHX1, EEF1A1, TINF2, SLC35B1, KCNQ3, GUCY1A2, PHLDB1, IGH, ADGRG3, DOHH, GOLGA8G, KLHL20,
IGHA1, SHANK1, HTR1E, BMS1, QTRT2, SGSM3, RPL7A, GRIK5, LINC03124, PDE4C, CHST5, ZBTB7A, GUCA1B, TNPO2, INPP4A, SLC12A3, KIR2DS1, MEF2D, INKA2, CFL1, TRAV8-3, NEUROG1, APBA1, NDUFAF5, SOCS7,
CSNK1G1, TPT1, CCDC70, VAMP2, DDR1-DT, GNAS, CST8, TBX4, CACFD1, SYPL1, RPS29, KCNJ5, ABCB9, CASS4, SLC14A2, RPS13, SIKE1, GCNT4, FAM153A, PKDREJ, ZBTB17, FBXO28, ALKBH4, HBP1, OXCT2,
ACKR5, GIT1, ZNF286A, PHF24, TOP3A, MXD1, PCNA, CDK20, KLHL28, SMC5, FAM182A, TRIP6, LOC100130741, GPR20, L3MBTL1, CCDC30, C3orf18, LOC441601, CBL, ABCA12, RPL27, KLF17P1, GRK1, TMEM143, RPL23A,
INTS9, KRT38, TBX5, ADAM2, CTNNA3, NRL, DGCR11, FNDC8, TIMELESS, RPL24, KRT32, KIR2DL5A, DAPP1, TNNI3K, ASIC3, EPO, PITX3, SDHD, EML3, MMP25, OTOF, CCIN, SIK2, ARID3B, TRGV5,
PLSCR2, DGCR5, ZFHX2, CHRNA6, RPS4X, GABRQ, RPGRIP1, PRRG3, CBX2, NVL, TUBA1C, NHLH1, ZNF208, CATSPERG, PRDM5, TMPRSS5, BLZF1, DNAJB12, TRMO, FXR2, RBM48, SIRPB1, HSF2BP, SLC6A2, RPS17

Gene list: GPRC5A knockdown 96h HCC515
